# Increased resistance to toxin in HT-29, V. parahaemolyticus with active T3SS1

Organism: Homo sapiens
Source: BioGRID ORCS
Library: Avana (CRISPRn, knockout, Cas9)
Format: Pool, positive selection
Genes scored: 1038
Analysis: STARS
Study: Blondel CJ (2016), PMID 27453484

Phenotypic readout: cell proliferation|HT-29 cells were exposed to the gram-negative marine bacterium V. parahaemolyticus which usually expresses two type III secretion systems: T3SS1 and T3SS2. In this screen T3SS2 has been inactivated and only T3SS1 is functional. Cells were screened for gene knock-outs that conferred resistance to T3SS1 induced toxicity.|This screen is one of two biological replicates from this paper (screen 1 and 2 are replicates)

Hits (1038):
SLC35B2, COL17A1, TFAP4, SMARCB1, P4HB, ARID1A, SMARCA4, HS6ST1, DPF2, NCKAP1, SLC26A8, SAV1, SPTBN1, DIP2A, MYH14, SMARCC1, JMJD6, CPD, CCDC6, ATP9A, MEP1A, CACNA2D1, PLP1, LRP4, BHLHA9,
RALGAPB, USP22, YTHDF2, IL36A, SNX10, SS18, PACSIN2, NPSR1, ZDHHC23, APC, CASP6, WFDC3, AHR, ABI1, BCL2L11, MAB21L1, UBQLN1, TAF4B, GPS1, SLC39A3, CNTLN, BRK1, HOXA11, PHF14, THRB,
MBD2, GFOD1, TAGLN3, GPR84, KIF3B, RNF149, PLEKHG2, FAM111A, WASF2, CD79B, OTUD5, OR51B5, FLT4, TNFSF18, AGT, NUCKS1, ZNRF1, SLA, PNLIPRP3, CTRC, SMARCE1, ARHGAP30, COLGALT1, ADAM17, TLX3,
KDELR2, SMARCD2, HMOX1, CABP1, ASB14, KIAA1549L, LEO1, YLPM1, MLLT3, SPTAN1, BRD2, RNF186, KCTD5, ARAP1, 10638, MOB1B, FOXQ1, ZNF774, SULT1C3, KRT6B, IL6ST, PLAT, LNP1, SECTM1, PALM2AKAP2,
PAPSS2, TMEM216, KLHL36, ROR1, CIDEB, LIMK2, HDHD2, GLT6D1, ANO8, GK5, DHX9, ONECUT3, RHOBTB2, FOXJ2, MOV10, GALNT2, JMJD7, TLCD3A, MLLT1, RPS6KA4, PBDC1, NT5C, CTSF, FAM24A, SPAG16,
DHCR24, FAM167B, UBE2L6, OR2A5, ZNF175, APPL1, DDC, LDHC, YWHAE, SEMA4B, PSD4, OR7G3, SCML1, IAPP, MSL3, TMC2, ANXA8L1, NAV2, RRAS2, TCEA2, BEST1, EMILIN3, ZBP1, MB21D2, PRXL2C,
DENND6B, C1orf87, NABP2, SENP7, ITSN2, TNRC6A, SERP2, NLRP4, LMO2, PYDC1, GOLGB1, CD40, TXLNA, RNF144A, C5orf47, DTL, TMC1, JMJD7-PLA2G4B, BABAM1, IFITM5, ERLIN1, ADNP, PLOD3, KIT, SLC48A1,
ALKAL1, GRB2, ZNF324, MYBPC1, LGI4, S100A10, TENM1, GLIS2, RABGEF1, DBF4B, STAM2, BAIAP2L1, PLCB2, POTED, LDB1, AMT, CPVL, RIC8B, TSGA13, HSPB1, NAP1L3, KCNG1, SPAG4, PAQR8, TMEM35A,
KLRG2, OPN4, BOK, ZSCAN10, NCKAP5L, HELB, RSPH6A, SKA1, IL18BP, RGMA, RELA, ZNF606, SMIM5, SLX4IP, KDM3B, DUS1L, SIN3B, UFSP1, FGF4, THBD, PSD3, ZNF862, NCR3LG1, NTN5, GOLGA8H,
ALKBH8, RALGDS, SLC23A3, LIPN, ARPC5L, UBE2D1, LEKR1, SART1, RAB8B, GPR155, MGST2, SNTN, ERICH4, ABHD16B, NRXN2, SMAD3, SLC22A3, CHRM1, FKBP1A, MYO5A, STAB1, EXTL1, GPRC5B, PKD1L1, TFF1,
NSF, KRT9, SLC25A24, PLBD1, CA14, TRMU, TP53RK, SYTL4, TXNRD3, IGSF3, CADM2, FOSL2, GPR156, ANO5, PTPN4, TEKT2, SKIC2, IFT54, CDC42EP2, FURIN, GLCCI1, KISS1R, TOMM34, ARID1B, TMT1A,
C19orf48P, ESCO1, OR51B4, CDC37L1, ELMO1, MED26, SLC16A7, PSMD1, GPR15, GARNL3, STK33, ARG2, OR4A15, RIPK2, FZD5, GLTP, BCAP31, KCNQ3, TCTN2, HCN1, KRTAP20-3, COQ8B, TMEM8B, GIMAP5, ARL4A,
CDSN, MAGI1, BBX, PGM1, NCAN, BCAN, MAGEE1, ANKRD44, MAMSTR, SLC15A4, STK10, SCTR, VXN, MAPK13, TFCP2L1, CEBPE, LRTM1, PPP2R5D, PLA2G2D, ZNF816, GAA, KRTAP17-1, FILIP1, TTLL7, MYO18B,
LCE3C, SRSF2, PDLIM5, ZNF71, OR5H15, FAM3C, ISM2, KRT23, RSPO4, TENM3, SLC37A1, DERL3, INTS11, AMIGO3, ZNF282, ING4, KRTAP1-4, TMC3, LZTS3, BCKDHA, VGLL3, SLC9C2, MGAM, SUPT20H, PHF6,
ATXN7, ABCA1, PRR5L, MACROH2A2, KCNV2, WDR45, RANBP6, ZMYM2, GLYCTK, ARPC1A, PPP1R37, EP400, KLHL24, ZNF7, COL11A1, GSE1, WNT8B, JAKMIP3, MAS1L, OR4A5, FAM110B, PGM3, PRR5, CCDC93, CEBPA,
ZBED4, SLC7A9, TBC1D22A, CNOT2, TMEM203, ITGB1BP2, NOL4L, TNFRSF25, GDF2, H1-2, FGF22, GPRC6A, 729574, RHOQ, BATF2, MROH7, PRR21, ORM1, BSPRY, SUFU, DPYSL2, PPM1N, CDHR3, DENND4B, ACSF3,
TENM4, YPEL4, ERCC5, SPATS2L, ANKRD34A, RNF138, ANGPTL3, EPS8, HBQ1, SPATS1, PSME2, RAC1, ARF5, PRSS27, VSIG10, SKAP1, NCCRP1, PPFIBP2, C12orf42, SRSF1, TTC7B, PLA1A, UBQLNL, C9orf152, HGSNAT,
CPNE2, SHOC2, NOP16, TBC1D1, FAT4, SETBP1, SPTLC3, TBCK, ZNF354A, MAP2K7, LY75-CD302, LY75, LGALS4, PTPN12, ALPK2, DOCK9, PSMD13, CFAP36, TXNRD2, CNTF, OR5AP2, RAPH1, CLC, TRPV3, AMTN,
P2RX7, HOXA7, SCN1A, SRSF5, ALLC, WDFY2, UBN2, TRAPPC13, ESF1, HDAC2, ZC3H12A, SLC16A1, WDR6, JUND, CCR3, BOLL, NAT14, SRP9, ZSCAN23, SIT1, TRPC6, ZNF184, PSRC1, RAB5B, MYH15,
TMEM255B, CAV3, HIBADH, ANGPT4, PTRHD1, CAPZA1, DND1, PLSCR3, PIERCE2, SOX11, SRD5A1, UBE2D3, TDO2, CST2, UPK3BL1, SETX, KRTAP5-11, NUTM1, SCP2D1-AS1, P4HA1, ASB16, ZFYVE28, GRAMD2B, PRPS2, POM121L12,
ADRA2C, SULT2B1, ARFGAP2, RPL22, FIGN, PDPK1, CCHCR1, XBP1, TFF3, CELSR3, HTATIP2, RBAK, BLCAP, SPTBN2, HDC, ICA1L, ZBTB18, MAP2K2, KCTD10, MYO1C, H2AC19, H2AC18, KHDC1, FANCL, P2RY11,
MAPK1, SP4, CGA, TOMM5, GSDMD, PPIAL4G, TTC38, ECI1, PIAS2, SLC35D4, ZNF10, THBS3, ANXA13, TSPOAP1, ASB1, ATP8A1, ID1, PKP3, ALMS1, RAN, TRPA1, MOCS1, VPS72, FOXK2, CYP7B1,
SPINT4, GOLGA8J, GOLGA8K, PPP2R5B, CDIP1, TSPYL1, GMCL1, TMEM151B, RAD23A, TF, DNASE1L1, HSD17B11, PDZD11, DNAJB14, BNC1, NPS, CLEC4G, RPGR, PDF, OR5H6, IL12B, TMEM229B, LACRT, VAMP1, LYG1,
ADAR, TESK1, EPHX4, PGAM5, H4C7, FOLR2, TOM1L2, NKX3-1, LCE4A, SRL, RAB36, EVPLL, DCTD, PCDHB8, SLC16A12, CCDC150, EPHA8, DMPK, BDKRB2, TEX10, HTR5A, SESN3, ATPSCKMT, TMBIM4, PRKCQ,
TAGLN, PEX26, HACD3, CSMD2, SYNJ2BP, TMEM204, SERPINA10, PIGB, IFNA1, TPCN1, CCL11, IL2RG, RBM45, R3HCC1, LTBR, C2orf69, CFHR5, NKX6-1, FAM131A, SAXO6, PRRT4, SMIM43, VCPKMT, PPP4R3B, SNX25,
SAMD13, AZI2, PTPRG, ERGIC1, BFSP2, ZYX, WASHC2C, ACTA1, KDM5D, ZNF569, SNN, MED12L, NKX6-3, CCDC3, HES7, FAM217A, AKR1B10, PCK1, GAST, FSTL3, HYLS1, CMAS, EXOC6, SPNS3, APPL2,
ZBTB16, LRRC15, TDRD3, STAU2, CEP63, GRAMD4, KDM7A, PTX4, CRYGS, ADAMTS6, DDX23, TMEM209, CRELD2, ZNF705A, DDX50, LRRN3, KIF5B, ASPHD2, PLPBP, OR6C65, GPR52, UNC45A, ZNF263, SPATA4, OR9Q1,
DNM1, MPP4, SEC61A2, SLC25A40, FUT5, ZNF697, G3BP2, GUCY2F, LRCH3, KCNK7, CDH7, TBC1D12, RDH8, LMO7, USP9X, ZNF365, PRG2, XRCC5, FCAMR, PSMA8, GJB4, GLT1D1, SRRM2, BEX3, UNC5D,
EDEM2, CNPY1, CEND1, OXSR1, SDR9C7, STK40, GLRA4, RMDN3, CHSY3, TTYH1, CCDC159, SH3BP5, FSD1, PRXL2B, PIP5KL1, ATXN7L3, ERAP2, FASTKD3, FGB, DNAJC5B, TMEM190, ABHD12, KMO, LRP1B, C1orf115,
NECAB1, SPDYA, ZNF124, ZNF451, SLC22A10, AMN1, OR1G1, PCDHGA8, MIF4GD, ATP4A, CD1A, PON1, MFAP5, SAMSN1, DEFB107A, DEFB107B, NUP93, SUPT7L, PNKD, NME5, GSTZ1, POLN, RELCH, FAM149A, PCDHA8,
CPS1, NAA11, ISY1-RAB43, ISY1, MAP2K3, SLC25A15, SLC9A7, CCL2, FOXM1, TERT, STEAP1, FBXO9, PRMT3, OR5T1, LRRTM4, DCUN1D1, FOXD3, SCRN1, RBM34, PRNP, SLAMF6, OTUD7B, LMBRD1, RIPOR2, SCN9A,
PKD2L2, DEFB123, IL3RA, PGPEP1, SMIM13, KCTD4, APOA5, CYSLTR2, CABP2, EXT2, CYP4F2, ADCK5, IL32, SELENBP1, PIK3AP1, CXCL5, FAM181A, TEDDM1, SAC3D1, SLFN12L, MCUR1, P2RX6, KRTAP9-9, ST6GAL2, GDF7,
SMCHD1, ZMYM5, ANKMY1, DIPK2A, IL9, TUBA8, SOX18, C8B, FLVCR2, ACBD4, TNFSF12, MATCAP2, TIMM29, DAZ3, DAZ2, DAZ4, ARHGEF15, CYP11B1, SLC14A2, NUTF2, ASRGL1, CEP126, SERPINA11, RPE65, RPL12,
ZNF222, DHRS7, QRICH2, DLAT, CLDN25, RPL27A, CACNG5, UBE2V1, WDR36, TMEM234, CDA, SIRPA, MLLT6, RASSF1, MNX1, IRF3, ACHE, RAI1, KRTAP10-10, PHKG1, CCL18, FCSK, RAPGEF2, VN1R2, MCTP1,
SELL, GAB3, MBD6, EIF1AD, CES1, TLR6, MAP6, COPS9, EXOC6B, TMTC4, DTWD2, AMIGO2, GRK7, HINT1, TSSC4, FBXL18, HS1BP3, PROX1, CDC25C, GNB5, MAGEB4, HBEGF, BIN1, CHERP, SYCP2L,
OR2J3, COL1A2, TOP2B, RCVRN, MAP4, JPT1, TMEM259, CIMIP2B, COBL, UBTD1, EGFLAM, ABI2, PRR23A, KIAA0408, BBS7, CCNB3, CDX1, HESX1, RSPH14, CHST2, MLPH, PDE5A, PIWIL1, OTUD7A, OBP2B,
OBP2A, CHML, THBS2, MYOCD, SLC29A4, KRTAP21-3, IFIH1, RESP18, MAPK7, CHADL, CROT, COL22A1, ATXN7L1, NDST2, RAVER1, OR4S2, ASH1L, TRAF3IP2, IQGAP2, MAP1LC3A, HOMER2, NLRP11, MDGA1, TLDC2, HYCC1,
CATSPERT, SPIN4, CNTD1, NID1, RIMS1, TRIM10, ANGPTL1, RPEL1, H3C3, CD22, P2RX3, BTN2A1, KCNA6, PIBF1, ZNF26, IL17RC, LRAT, LCT, TIGD5, ZNF660, FBLN5, TFDP2, CD180, TNRC6B, UIMC1,
CBX8, CLEC1B, ZNF20, LHX3, AKAP1, SEPTIN11, PCDHGA9, ANTXR2, DOCK3, SKOR1, NOP14, RDH12, CACNA1C, FAM86B2, MMGT1, RAI2, C16orf90, SACK1C, PFKFB2, SZT2, LRRC41, MTUS1, NCOA7, DUOX2, H3-5,
DHRS3, GPR37L1, SLC43A3, KCNJ15, GYS2, ZNF418, OR13G1, C1orf146, CXorf65, PRR30, ZGPAT, ANKH, PTCHD4, CXCL11, OR2G6, HEY1, OR10G8, BST2, OR5I1, GOLT1A, RAB41, LYSMD2, HUS1B, KCNA7, SH2B3,
IGFL2, FMR1, TULP1, SETD7, ACACB, GABRA5, LNPK, TGM2, TOX2, KCNIP3, GRB10, COPRS, MTPN, CCDC92, LCN2, AMPH, SHISA9, MREG, SNRPG, AKAP14, PTAR1, TTLL9, PFKFB3, GALNT8, PALMD,
RAB11B, MMP1, OR2B11, ZNF410, NIPAL3, TNFSF12-TNFSF13, SPATA31A1, SPATA31A7, OR4F5, CMC4, RTL8B, WFDC10B, GOLGA6D

Cells: HT-29 (Colonic Adenocarcinoma Cell Line)
Setup: Toxin Exposure, 2 Hours, V. parahaemolyticus with active T3SS1
Phenotype: response to toxin
